Set: CPC006 LOVO 6H-akti-1/2-9.1
Species: Homo sapiens
Database: Enrichr library LINCS L1000 Chem Pert
Set type: genes differentially expressed after treatment with a drug or compound
Resource: https://clue.io/

Up-regulated or higher (104):
AAK1, ACRV1, ACTB, ADCY9, AKIRIN2-AS1, AKR1A1, ALDH18A1, ALDH7A1, ALDH9A1, ALG12, ARHGAP28, ARHGAP33, ARHGEF18, ASPH, B9D2, BATF, BNIP3, BRD3OS, BTBD3, C5, CALD1, CARD10, CASP1, CASP10, CBFA2T2,
CCDC144A, CCDC81, CDC14A, CDC14B, CHN2, CLCN7, CLPX, COMT, COPS7B, COPS8, CPNE6, CREB1, DBP, DCAF11, DDR2, DKFZP434A062, DNAJC6, DNTTIP2, DR1, DSG2, EBP, EDA, EIF5B, ELAVL4, ENPP1,
EPB41L1, ETHE1, FBLN2, FRMPD1, GABBR2, GAPDH, GBE1, GRM4, HBB, HLA-DRA, HUNK, HUS1, ID4, IGHM, IL17RC, IMPDH1, INHBE, INTS1, IPPK, KIF22, KIF2C, KLHL27, LONRF3, LSM14A, MARS1,
MCTP1, MNAT1, MTMR1, NAXD, NOLC1, NOTCH1, NPHP4, NPRL3, NPY, NRG1, NRIP3, PLA2G2E, PLEKHH3, PLS1, PMM2, PPP2R5A, PRKAG2, PRNP, SCYL3, SRSF11, STX1A, TAX1BP1, TBKBP1, TM4SF1, TM9SF3,
TMEM230, TOR1AIP1, XK, ZKSCAN5

Down-regulated or lower (43):
AK5, AP1M2, APOE, ATP9A, BAHD1, BMP7, BZW1, CACNA1I, CIB2, CPSF7, DAG1, DOCK6, DPM2, DPT, DPY19L2P2, EED, ELAC2, FAM120A, FKBP4, GNG11, GZMH, HACL2, HLA-DRA, HMGA2, HMGB3P1,
HOXA10, IKBKB, IL17RC, KYAT3, LDB3, LYRM1, MAPKAPK2, NIBAN1, PAK6, PLA2G4A, PPWD1, RAB11FIP2, SQOR, SUZ12, TADA3, TFDP1, TPI1, WDR26
